Silenced gene: SLC9A5
Species: Homo sapiens
Database: CM4AI KOLF21J CRISPRi Gene Perturbation Atlas, Harmonizome

Up-regulated genes (279):
IFIT2 NUTM2A ARSI EPHA5 OR3A2 TDRD10 GFPT2 RWDD4 CCL25 CD46 DUSP10 MDFIC ANKRD55 SF3B4 ARK2C MYOT FGF18 TAF2 AWAT1 MORN5 CASQ1 HIC1 RASSF9 TTLL2 RNASE6
COMP BCL2L15 GLE1 ALX4 KLHDC8A PANX2 BNC1 PRSS12 PGAP1 C1QTNF9 FAM167A DDX3X WNT2 WDR20 CDH5 MTA3 SAAL1 GLT1D1 TDRD1 SAG UBE2D1 PPP3CA COG4 ARHGAP19 H3C14
DBH KLHL33 BTNL8 MBOAT4 GPR150 IGSF11 PROC C1orf56 APOH TVP23C LRRC31 SLIT2 LTB CLEC18B ZC3H12D PHF24 DLL4 FUT6 AMER3 SLFN14 CD6 SIM1 GRID2 DAND5 GOLIM4
PLAUR MINAR2 PCDHAC1 ZNF441 PFKFB1 CNTFR ASCL5 BCAS1 ZC3H3 NOXO1 LOC114841035 ATP13A4 ITGA9 SYCP1 PCDHGB2 KLK2 VAV1 TMEM106B HRCT1 ABI1 EIF4H FAM240A PYROXD1 ACSBG2 ADIRF
PHGR1 NRG3 ADGB CHRD BIRC7 DGAT2L6 NPPC PLA2G4B ECT2L PLET1 PCDHA7 MMP13 PIBF1 ASB9 NFATC4 GOLPH3 SPRED2 ANKRD2 WNK3 AP3B1 RHOXF2 ZNF442 EFL1 PTAFR TBX10
NBPF8 ASAH2 AUH SCG2 CDCP2 CLUL1 MBLAC1 PYROXD2 RPS20 FOXN4 PANO1 TTBK2 FOXD4 CAGE1 CNTNAP3C CCDC126 TMEM229A SYNPO PCDHGA5 LAIR1 AGTR1 DNASE2B ZNF519 PRSS33 PLCXD3
MS4A6E KRT15 H4C12 CROCC2 DOCK4 UXT CCR3 PFN4 HLA-DPA1 DAW1 ARHGAP20 HES3 COL6A6 CD5 MYO16 GIGYF2 HBM PLEKHO2 PTH1R HCRT MPIG6B WDR35 TSKU PAX3 OR10AG1
ERAS UBQLNL GARIN4 PCDH11X ZNF630 WNT9B CASR TMEM52B HNF1B CD96 NIPA2 ANO3 GATA6 IGIP RPS21 CLDN34 PRKRIP1 SLC12A6 MIP MRAP2 UTS2 SLC25A41 MUC1 BRI3 WFDC11
BHLHE40 IBSP TMOD2 INKA1 UBXN11 GSDMA LSM14B ATP1A4 IL17D ZNF768 SMPD4 DHX29 C4BPB CXCR5 IMPG1 COL20A1 BRPF3 ALDH8A1 CDK16 IL4I1 TBC1D28 SSTR1 OR14A2 RBM25 DDAH1
NR4A2 SLC2A5 PCDHB12 RHEBL1 C1orf53 HMGA2 TGM4 PGR AQP6 OR13H1 TAL2 RBBP8NL MATCAP2 CHRNB2 LAX1 AQR IL1R1 GCDH TPH1 SHCBP1L AKR1D1 CT55 MEIOSIN PCF11 EXOC1L
FAM86B2 GOLGA8R OR10A2 LAMP3 PRPF6 IL2RB SH3TC2 MOGAT3 TMA7 RUFY3 CDH17 ZC3H11C GOLGA8M PEX7 H1-6 ZNF143 H2AJ LCN15 OLIG2 TGFB1 AJM1 CFAP119 CCP110 TSHB ZNF318
IL6 RAB7B GAS2L1 EPB41L2
